Gene list: BRD-K76969307_CG-930_A375_24_h_10_um
Species: Homo sapiens
Database: Harmonizome dataset LINCS L1000 CMAP Signatures of Differentially Expressed Genes for Small Molecules
Set type: small molecule perturbation
Association: gene-small molecule associations by differential expression of gene following small molecule perturbation
Measurement: gene expression by L1000 assay

Increased expression (31):
TCF7L2 PPIC CXADR TRIM2 LRIG1 PBX3 LGALS4 WNT5A PRR15L MT1E ETV1 SPRED2 SOCS2 SCAND1 CCND2 MYL9 RNASET2 NUPR1 CPNE1 ALDOA DIPK1A 1060P11.3 TPP1 MTMR11 IL13RA1
GSTA4 FHL1 SEMA6A SPAG4 SCUBE2 RTN2

Decreased expression (45):
- AQP3 (aquaporin 3 (Gill blood group))
- BACE2 (beta-secretase 2)
- BPHL (biphenyl hydrolase like)
- CALB1 (calbindin 1)
- CCL18 (C-C motif chemokine ligand 18)
- CCND1 (cyclin D1)
- CLPX (caseinolytic mitochondrial matrix peptidase chaperone subunit X)
- CST7 (cystatin F)
- CTSZ (cathepsin Z)
- CXCL1 (C-X-C motif chemokine ligand 1)
- DCBLD2 (discoidin, CUB and LCCL domain containing 2)
- DKK1 (dickkopf Wnt signaling pathway inhibitor 1)
- DNAJC12 (DnaJ heat shock protein family (Hsp40) member C12)
- EIF1AY (eukaryotic translation initiation factor 1A Y-linked)
- ENPP2 (ectonucleotide pyrophosphatase/phosphodiesterase 2)
- EPHA3 (EPH receptor A3)
- ETS1 (ETS proto-oncogene 1, transcription factor)
- EZR (ezrin)
- FKBP11 (FKBP prolyl isomerase 11)
- FOSL1 (FOS like 1, AP-1 transcription factor subunit)
- GALNT14 (polypeptide N-acetylgalactosaminyltransferase 14)
- GLS (glutaminase)
- GRWD1 (glutamate rich WD repeat containing 1)
- H2BC21 (H2B clustered histone 21)
- HES1 (hes family bHLH transcription factor 1)
- HPGD (15-hydroxyprostaglandin dehydrogenase)
- HSP90B1 (heat shock protein 90 beta family member 1)
- HSPA5 (heat shock protein family A (Hsp70) member 5)
- HSPH1 (heat shock protein family H (Hsp110) member 1)
- IGHM (immunoglobulin heavy constant mu)
- IL13RA2 (interleukin 13 receptor subunit alpha 2)
- KRT5 (keratin 5)
- LAMB1 (laminin subunit beta 1)
- MAL (mal, T cell differentiation protein (MAL blood group))
- MICAL2 (microtubule associated monooxygenase, calponin and LIM domain containing 2)
- MSH6 (mutS homolog 6)
- ODC1 (ornithine decarboxylase 1)
- PHLDA2 (pleckstrin homology like domain family A member 2)
- PRPF4 (pre-mRNA splicing tri-snRNP complex factor PRPF4)
- PTBP3 (polypyrimidine tract binding protein 3)
- PTGDS (prostaglandin D2 synthase)
- S100A2 (S100 calcium binding protein A2)
- TEX10 (testis expressed 10)
- TPM4 (tropomyosin 4)
- ZFP36L1 (ZFP36 like 1 zinc finger CCCH-type)
